Organism: Homo sapiens
Source: Enrichr library Gene Perturbations from GEO
Set type: genes differentially expressed after knockdown, knockout, mutation or overexpression of the named gene
Resource: http://www.ncbi.nlm.nih.gov/geo/

Up-regulated or higher (296):
WFDC3, NME3, GALNT12, L1CAM, ABCB10, TENM2, LPL, ZNF177, PIR, CHRM3, LRRC8E, LAMB3, GAGE12E, SSX2, TTYH3, PTHLH, PARP12, LINC00520, ACSL5, GMPR, MANSC1, SSX1, IL7R, GIMAP2, SOST,
FBN1, DSCR8, PMAIP1, CELF2, CDH4, GPNMB, TRIM6, NLRP5, S100A4, MYL9, NANOS1, SOX4, CCBE1, TNFRSF21, HPSE, PRL, KAZN, EZR, ZNF415, ADA, P3H2, GAGE1, SLC9B2, CT45A1, CHCHD10,
TMEM45A, COL5A1, NLGN4X, TIMP4, FAM3B, LOC100506480, CT47A7, ADGRD1, PIK3AP1, GAGE12C, TPD52, SMIM17, SNX10, GABRA2, LONRF2, TMEM220, PCSK2, SERTAD4, GAGE12I, CES1, LRATD2, ELMO1, ST8SIA6-AS1, RHBDL1, CT45A3,
KRT80, PDK1, NMU, SLC18B1, LINC01425, BAGE4, CCDC43, HS3ST1, CHST15, ZNF782, DNAJC12, LOC100134317, LBH, FKBP1B, ZNF667-AS1, MAP3K14, LAMA4, PODXL, P3H4, SSX2B, DKK3, ZNF347, CCN2, IL36RN, PTPRF,
SSX3, ZNF469, TIGD7, NGEF, RARRES2, PTK7, XAGE1B, AK4, SSX7, DOCK8, PSG4, NME5, FBXO32, FBXL2, ATP11A, SAGE1, PCDHB8, CHI3L1, PSG9, ACP5, CDA, TIMP3, ANGPTL2, LINC00537, TRHDE,
TCERG1L, AJAP1, ZNF569, FUCA2, CRABP2, PDK3, TLR1, CCL26, POGLUT2, DKK1, SSX4, ID3, SLAMF7, NR2F2, FHL1, ZNF44, CD70, PCDHB5, AKR1C3, PRSS3, G0S2, PRAG1, ZNF765, TNFSF9, ARMCX2,
UCA1, AMIGO2, GAGE5, PLGLA, STC2, NGF, CMBL, TMEM132D-AS1, DENND2A, CPA4, KIF21A, ID2, DLX3, CLIC2, FRG1BP, MLLT11, SYT13, APCDD1L-DT, ZNF420, CCN5, VASN, DIRC3, NUPR1, ZNF468, NXN,
FZD6, B4GALNT1, ANXA9, GGCT, NXF2, LINC01029, FOXR2, KLHDC8B, ABCC2, LOC728485, ZNF137P, CCRL2, TH, PGM5P1, GXYLT2, PRKCZ, MAF, FOXO1, TJP1, LINC00317, FCGBP, ZKSCAN7, PAXX, SSX5, COL5A2,
CDH3, SLC2A3, NXF2B, TPTE, APCDD1L, KLF5, MAGEC2, LOC100130360, FIBCD1, PTPRK, PRSS2, PSG2, IGFBP1, ARRDC4, CDH11, FAM107B, CNKSR3, MAGEA9B, TNFSF12, TMEM255A, POMT1, ABCA13, SLCO1B3, HSF2BP, RNF103,
TGFBI, GAGE8, OTUD1, BAMBI, TMEM200A, MAGEA11, PLSCR3, LOC283278, MAP7D2, ITGA6, PCLO, LINC00470, EFNB2, CA9, AFAP1L1, BLMH, LOC100505727, TMEM185B, MORC1, CYP3A5, RHOBTB3, PCDHB7, TMEM35A, HSPB8, ASAP2,
CYP4F11, TPK1, GTSF1, LOC100509302, ZNF302, LIMCH1, LOC100131262, MEST, KRT81, GAGE3, SPATS1, DLX6, CSAG3, LRFN4, ZNF114, LOC100288721, TEK, CT55, LOC100289026, ID2B, GRAMD2B, PLEKHA7, SERPINB7, NAP1L2, ZNF571,
PAGE1, EPHX4, CTSK, GABRG2, SPINK1, ZNF354A, GNG4, CFI, A1BG, TUBAL3, H2AC6, VCX2, H19, SERTAD4-AS1, LY6D, MIR646HG, CD24, ELAPOR1, RHOXF2B, ZNF850, CCDC167

Down-regulated or lower (303):
C5, TMEM225B, PTPRG-AS1, MASP1, FENDRR, HOXC6, EPHA4, HOXC4, H2AC17, RNF180, HSD17B6, FGF14, KRT222, NFKBIA, ASAP3, SLIT2, H2BC9, IRF1, ST8SIA5, ANKRD30BP2, HOXD10, SMN2, LINC00856, ZNF257, DAW1,
HLA-DRB1, GTF3C6, GSAP, RBM20, ZNF208, DMRT2, CNGA3, TMPRSS15, ARHGAP15, CFAP300, ICAM1, ITK, IFT57, DZIP1, H2BC12L, CEP19, E2F8, ELAVL2, EREG, SLC39A4, STEAP1B, SERPINI1, CCL3, GUCY1B1, LOC100506942,
DUSP6, FZD7, BCHE, ICAM2, C3, H2BC7, FBXW4, LPAR1, LOC102724094, NFKBIZ, CPNE4, TMEM71, H2AC16, FHIT, CADM1, TRIM59, DDIT4L, CCDC74B, TRIM22, PNLIPRP3, GAP43, KCTD4, H2BC8, BDKRB2, HLA-DRA,
TMEM170B, SLC44A3, EEF1AKMT1, STK26, AKAP3, MNS1, BEX1, EPHB4, ZNF521, H2BC10, CFHR1, RIPOR3, CTBS, MAD2L1BP, CSF3, LRRC34, PCSK1, DAAM2, TMEM171, RAMAC, POLR3G, H2AC7, AS3MT, SEMA3A, LACTB2,
LOC100506979, LOC100507455, SLAIN1, CYP4V2, SOD2, EHHADH, C1QTNF2, ENPP4, TSPAN6, PLAC1, NMRAL1, RP1, PLPP3, C6orf52, LUM, PLAU, LINC01082, MT1M, LIN28B, EFEMP1, SLC26A4, TMEM98, LINC00467, BAALC, FBXO15,
SPINK13, CIMAP3, CHRNA7, PTGS2, ABRACL, NOTCH4, RPL39L, SALL1, ACSM5, CHSY3, GBP2, SRGN, IRX5, KRCC1, H2BC4, EDNRA, H2BC12, ZNF32, RARRES1, LINC00622, H2AC8, CLEC2B, CLGN, CCL20, CKMT1A,
LOC645739, CEP15, GYPC, SCG5, PEX11B, PPARG, TULP3, HLA-DPA1, PAPSS2, CD2, MAGEC1, MBNL3, STEAP1, HLA-DRB3, TMSB15A, ZNF404, PYGL, HOXC10, LOC284336, QPCT, IL1R1, SGIP1, THSD7B, ZNF608, HSD11B1,
RRAD, ESRG, FAIM, ANKRD45, RELB, H2AC19, ALDH7A1, HOXC9, FAIM2, GLUL, KCNJ5-AS1, ZNF556, DNAI3, LOC100133583, MMP1, ZNF883, TCIM, CXCL3, FCRLA, ANKRD42, COX7B, CCDC178, ANKRD29, CFH, DNAI4,
PDPN, FABP5, LRRCC1, SPATA31A1, CFAP263, RAB4A, H2AJ, ACOD1, H1-0, CD82, ZIC2, TP53TG3B, KRTAP1-5, MYH9, CXCL14, SERPINB2, YDJC, CA2, CSTA, CADPS2, COX7C, IGDCC4, FAR2P2, H2AC18, SLC16A9,
SLC14A1, ASS1, RTN2, FKBP5, ZFPM2, AFAP1L2, ARPC3, DGAT2, CXCL8, LINC00400, MGAT4B, SCN3A, NBEAP1, EVI2B, FCRLB, ZC3HAV1L, DNALI1, SPATA17, SYNJ2BP, IL13RA2, ZMAT1, CCL2, AP3B2, HOTAIR, RNF175,
CACNA2D3, LHX8, SPANXC, TNFRSF11B, FNDC11, HLA-DQB1, H2AC14, C10orf143, CD33, THBS2, ACVR1C, PLAUR, PREX1, RBKS, PINLYP, LOC100506974, ST3GAL5, TTC29, TNFRSF14, JAKMIP2, TSPAN7, GABRG3, MATN3, AIM2, GLMP,
SEMA5A, GDAP1L1, GRAMD1C, OLFML2A, H1-2, BDKRB1, MCTP2, IL6, SDHC, LRRN3, GLDC, NPEPPS, VGLL3, POU2F2, H2BC5, IL1B, H2BC6, FUOM, ENPP2, SHROOM2, FRMD7, ZNF804A, LIF, APLP1, SLC16A6,
FIBIN, LOC100505592, PTPRN2

Gene set: NFKB1 KD human GSE65363 sample 1558
Study: GSE65363
